# Up-regulated Genes In CD40L Activated Microglia PMID16182406

Organism: Homo sapiens
Source: Enrichr library HDSigDB Human 2021
Set type: gene signatures collected for Huntington's disease research
Resource: https://www.hdinhd.org/

Genes (679):
ABI2, ACAN, ACIN1, ACLY, ACP1, ACTN4, ACTR1A, ADAM17, ADCY3, ADGRB2, AEBP1, AGRN, AIP, AK1, AKAP10, AKAP8L, ALDOA, ALDOC, ALOX5AP, AMFR, ANAPC2, ANAPC5, ANKRD1, ANP32A, ANP32CP,
ANXA11, ANXA6, APBA3, APBB3, APLP2, APOE, APP, ARF1, ARF6, ARFIP2, ARHGEF9, ARID1A, ARIH1, ARIH2, ARL2, ASAP1, ASL, ATF2, ATF3, ATF4, ATG7, ATP1A1, ATP2A2, ATP6V1F, ATXN1,
ATXN2, AURKB, AXL, BAG1, BAK1, BANF1, BCAP31, BCL2L1, BCL3, BCR, BFAR, BGLAP, BGN, BIN1, BLMH, BLOC1S1, BNIP1, BNIP3, BRD2, BRD4, BSG, C1R, CABIN1, CAD, CALD1,
CALR, CANX, CAPG, CARM1, CAVIN1, CBX4, CCL2, CCND3, CCNI, CCT2, CCT3, CCT7, CCZ1, CCZ1B, CD164, CD209, CD46, CD81, CDC25B, CDC27, CDC34, CDC37, CDC42EP3, CDH11, CDK10,
CDK2, CDK4, CDK9, CDKN2A, CDKN2B, CELF1, CENPB, CHD3, CHD4, CIB1, CITED2, CLIP1, CLN3, CLN5, CLOCK, CLU, CNN1, CNOT9, COL18A1, COL1A1, CSF1, CTH, CUL4A, CUX1, CXCL1,
CXCL2, CXCL3, CYTH1, DAXX, DBN1, DCAF7, DCTN1, DCTN2, DCTN4, DDB1, DDB2, DDR1, DDX11, DDX11L8, DDX12P, DEAF1, DEDD, DES, DGKZ, DHX9, DIABLO, DIS3, DLAT, DLG1, DLG4,
DLST, DMWD, DNAJA3, DNAJB1, DNM1, DNM2, DST, DUSP1, DUSP3, DUSP5, DYNC1H1, ECSIT, EFS, EGR1, EHMT2, EIF3B, EIF3C, EIF3CL, EIF3D, EIF3G, EIF3I, EIF4A1, EIF4EBP1, EIF4G1, EIF5A,
EIF5AL1, ELAVL1, ELK1, EMD, ENO1, ERCC3, ESS2, ETS2, ETV6, EWSR1, EZR, FARS2, FBLN1, FBN1, FEN1, FIBP, FKBP4, FLOT1, FLOT2, FOSL2, FSTL3, FUS, FXR1, FXR2, FYN,
GABARAP, GADD45B, GADD45GIP1, GAK, GAS6, GDE1, GDI1, GGA1, GGA2, GIPC1, GNA11, GNAI2, GNB1, GNB2, GNB5, GOSR1, GPAA1, GPHN, GPX1, GRB10, HAX1, HDAC6, HDAC7, HGS, HIF1AN,
HIPK3, HMG20B, HMGA1, HMGB1, HMOX2, HNRNPA1, HNRNPA1L2, HNRNPA1L3, HNRNPK, HSD17B10, HSF1, HSP90AA1, HSP90AA4P, HSP90AB1, HSP90AB3P, HSP90B1, HSP90B2P, HSPB1, HSPG2, HTRA2, ID1, ID3, IER2, IER3, IFI35,
IFNGR1, IFNGR2, IGF2R, IGFBP3, IGFBP5, IKBKB, IL10RB, IL11RA, IL13RA1, ILF2, ILF3, ING1, INPPL1, IPO13, IPO5, IQGAP1, IRF1, IRF3, ITM2C, ITSN1, JUN, JUNB, KAT2A, KDM1A, KIF1B,
KIF3B, KLF6, KMT2A, KPNA1, KPNA6, KRT19, KRT8, LAMA2, LAMA5, LAMB2, LAMC1, LAMP1, LDB1, LGALS3BP, LIF, LMNA, LMNB1, LMNB2, LMO4, LOX, LRP1, LRP5, LYN, M6PR, MAD1L1,
MAGOH, MAGOHB, MAP1B, MAP1S, MAP2K2, MAPK1, MAPKAPK2, MAPKAPK3, MAPRE1, MARCKS, MAX, MAZ, MBD3, MCAM, MCL1, MCM2, MCM4, MCM7, MCRS1, MDK, MECP2, MED16, MED24, MED6, MGMT,
MICAL1, MIF, MLX, MLXIP, MMP14, MPZL1, MRC2, MRPS34, MRTFA, MSC, MSH3, MSN, MTA1, MUC1, MVP, MXD4, MYBBP1A, MYH11, MYO1C, MYO6, N4BP1, NAB2, NAPA, NARF, NCKIPSD,
NCOR2, NDUFA13, NECTIN2, NEDD9, NF2, NFE2L1, NFYC, NID1, NIPSNAP1, NME1, NME1-NME2, NME2, NME2P1, NPAS2, NPDC1, NPLOC4, NQO1, NR2F2, NR2F6, NRF1, NSFL1C, NT5C, NTHL1, NUDC, NUMA1,
NUP62, NUP98, NUTF2, NXF1, OGDH, PACSIN2, PAFAH1B1, PAFAH1B3, PAK4, PALLD, PARP1, PATZ1, PAWR, PAX8, PCBP1, PCBP2, PCDHGA1, PCDHGA10, PCDHGA11, PCDHGA12, PCDHGA2, PCDHGA3, PCDHGA4, PCDHGA5, PCDHGA6,
PCDHGA7, PCDHGA8, PCDHGA9, PCDHGB1, PCDHGB2, PCDHGB4, PCDHGB5, PCDHGB6, PCDHGB7, PCDHGB8P, PCDHGC3, PCDHGC4, PCDHGC5, PCGF2, PCNT, PCYT2, PDCD4, PDHB, PDIA3, PDLIM7, PEA15, PEBP1, PEG10, PFDN5, PHC1,
PHC2, PHF21A, PI4KA, PIAS1, PIGT, PIM1, PIP4K2B, PIP5K1A, PKN1, PKP4, PLAGL2, PLAU, PLCB3, PLD2, PLEC, PLIN3, PLTP, PMF1, PMF1-BGLAP, POP7, PPP1R15A, PPP2R1B, PPP2R3A, PPRC1, PRDX1,
PRDX2, PRKACB, PRKAG1, PRKAR1A, PRKAR1B, PRKAR2A, PRKD2, PRKDC, PRKX, PRKY, PRMT2, PRMT5, PRNP, PRP4K, PRPF8, PRUNE1, PSMC3, PSMC3IP, PSMC4, PSMD1, PSMD11, PSMD13, PSMD3, PSMD4, PSMD5,
PSMD8, PSME3, PTPN1, PTPN11, PTPN14, PTPRA, PURA, PVR, RAB32, RAB5A, RAB5B, RABEP2, RAC3, RACK1, RAD21, RAE1, RANBP1, RANBP2, RANGAP1, RASSF1, RBBP4, RBBP6, RBCK1, RBP1, RCC1,
RDX, RELA, RFX5, RFXANK, RGS5, RING1, RNASE1, RNH1, RNPS1, RO60, RPA1, RPL29, RPP21, RPS6KA2, RPS6KA4, RRAD, RXRB, RYBP, SAE1, SAFB, SAP30, SCAMP1, SCAMP2, SCARB1, SDC1,
SDC4, SEC23B, SEMA5A, SENP3, SEPTIN6, SEPTIN9, SERPINA3, SERPINE1, SERTAD2, SETDB1, SF3A1, SFXN3, SH3GL1, SIAH2, SIN3B, SIRPA, SIVA1, SKIL, SLC16A1, SLC26A2, SLC2A14, SLC2A3, SLC4A5, SLC9A1, SMAD1,
SMAD3, SMARCA2, SMARCA4, SMARCC1, SMARCD1, SMARCD2, SMARCD3, SND1, SNRPC, SNTB2, SNX1, SOCS2, SOS2, SPEG, SPTAN1, SREBF2, SRF, SRPK2, SRSF1, SRSF10, SRSF3, STAG2, STIP1, STUB1, STX16,
STX18, STX2, STX4, STX5, STX6, SUMO3, SYPL1, TACC1, TADA3, TAF15, TAF6, TAGLN, TAP2, TAPBP, TBCD, TBX3, TERF2, TESK1, TFAP2A, TFCP2, TFDP1, TFDP3, TFE3, TGFB2, TGFBR1,
THY1, TICAM1, TJP1, TLE5, TLR4, TMBIM6, TNFAIP2, TNFRSF1A, TNFRSF21, TNFRSF25, TNIP1, TNNT2, TNPO1, TNPO2, TNPO3, TOLLIP, TPM2, TPP1, TRADD, TRIB3, TRIM28, TRIM39, TRRAP, TSC2, TSN,
TSPO, TSPYL2, TSSK2, TTC3, TTF1, TUBA3C, TUBA3D, TUBB, TUBB2A, TUBB2B, TUBB3, TUBB4B, TUBG1, TUBGCP2, TUBGCP3, TUBGCP5, TUSC2, TXN2, TYK2, UBE2C, UBE2D3, UBE2G2, UBE2I, UBE2L3, UBE2L5,
UBE4B, UBTF, ULK1, USF2, USP11, UTRN, VAMP2, VAMP3, VAMP8, VASP, VCP, VDAC1, VPS28, WASF2, WEE1, XRCC5, XRCC6, YBX1, YBX3, YKT6, YWHAE, ZBTB17, ZEB1, ZFHX3, ZFP36,
ZFYVE9, ZMAT3, ZNF202, ZYX

Study: PMID:16182406
